Silenced gene: FRMD8
Species: Homo sapiens
Database: CM4AI KOLF21J CRISPRi Gene Perturbation Atlas, Harmonizome

Up-regulated genes (199):
ABHD5, ABLIM3, ACTL8, ACTR3C, ADAMTS16, ADAT2, AGAP2, AGR2, AHSG, ALOXE3, AQP1, AREG, ARHGAP40, ARPP21, ASCL5, ATP10B, AWAT2, BOK, BSND, BSX, C11orf91, C2CD2, C2CD4B, C5AR2, CASR,
CATSPER1, CBLN3, CCN5, CD27, CD274, CD38, CDC14B, CHIT1, CLCF1, CLDN5, CLEC1A, CNST, CPHXL, CREB3L4, CTSE, CYP26A1, CYP26B1, CYP4A22, CYS1, DHPS, DHRS2, DPEP3, EDN3, ENHO, ENTPD2,
ERAS, EXTL3, FABP2, FAM131C, FANCM, FBXL8, FGF10, FGR, FRK, GABRA1, GAGE10, GALNT15, GBP3, GK3, GLB1L2, GOLGA6B, GPAT2, GPR22, GPR75, GPR83, GPR84, GPRC5D, GREM1, GUCY2D, H1-6,
H3C3, HORMAD2, HSPA1L, HYAL4, IGFBP5, IMPG2, INPP5F, IRGM, IRX5, ISLR, ITK, JUND, KL, KLHDC4, KLHL33, LAMB4, LBX2, LOXL4, LPO, LRCH1, LRRC36, LYVE1, MAGEA4, MCCD1, MEI1,
MEX3A, MICALL2, MIER1, MIP, MIPEP, MOGAT3, MS4A15, MUSTN1, MYH15, NCAN, NCAPD2, NWD2, NXPH3, OR13A1, OR2A1, OR2L2, OR56A4, OTP, P2RX2, P2RY13, PABPC1L2A, PAFAH1B2, PARP3, PCDHGA3, PCDHGB1,
PCGF5, PGBD2, PGC, PIGZ, PIK3R2, PITX2, PLIN4, POF1B, POPDC2, PPP1R16A, PPP1R27, PRRT4, PTGER4, PTPRG, QTRT1, RAB3C, RAD21L1, RASGRP4, RBBP8NL, RCAN1, RCN3, RELN, RNF113B, RNF170, RNF227,
RNF39, S100A14, S100A5, SCG2, SCN3A, SEC14L3, SEMA3B, SFTPD, SIGLEC7, SIX2, SLC10A5, SLC17A9, SLC22A11, SLC22A6, SLC23A2, SLC5A3, SNW1, SPDYE2B, ST18, STING1, STPG3, SUSD2, SYBU, SYCP1, SYNE3,
SYNGR1, TAF7L, TAS2R10, TAS2R46, TBC1D21, TBC1D8, TBX20, TBXT, TCAP, TCEA3, TEX48, TLR5, TMC2, TMEM235, TMEM97, TRPM8, UIMC1, UTS2B, WAS, WDR64, WNT8B, ZC3HAV1, ZNF662, ZNF761
